Organism: Mus musculus
Source: LncRNA2Target, expression changes after lncRNA knockdown or overexpression

Genes that go up (25):
Cda, Chrnb1, Clic5, Cpxm2, Cyp7b1, Dennd6b, Has2, Katnal2, Lemd1, Lrrc75a, Mall, Mapre3, Mmp9, Ms4a4d, Nr1h3, Pdlim2, Pkia, Rasl10a, Spa17, St8sia4, Tal1, Tnfsf9, Tnnc1, Vamp8, Vnn1

Experiment: linc1524 experiment 131
